Gene set: Mouse skeletal muscle 5 months vs 25 months GDS2612 aging:96
Species: Mus musculus
Database: Enrichr library Aging Perturbations from GEO
Study: GDS2612
Set type: genes differentially expressed between older and younger samples
Resource: http://www.ncbi.nlm.nih.gov/geo/

Up-regulated or higher (373):
Arfgef1, Ptp4a3, Eci1, Zfand5, Ankrd40, Uqcrc2, Hspb1, Dnajc21, Rpl4, Gcsh, H2-Aa, Bag1, Ddx3x, Ero1a, LOC100503721, Rpl36a, Ptms, Dnajb4, C4b, Adipor2, Amy1, Ybx3, Snta1, Rpl10, Eif3e,
Ptov1, Grsf1, Pink1, Pebp1, Myom1, Mef2c, Ctdsp1, Gpx3, Ugp2, Arpc5l, Rps6-ps4, Ubr3, Chrnb1, Naca, Gnas, GM19558, Dynll2, Slc38a2, Nek9, Rhob, Clptm1l, Myot, Tma7, Rpl14, Slc25a28,
Ctss, Psmd2, Loricrin, Eef1a1, Rps4x, Rpl7a, Pnpla2, Lyz2, Psmd8, Cbfb, Rps18-ps6, Picalm, Csde1, Nudt4, Dmkn, Pdlim3, Morf4l1-ps1, Ppm1a, B2m, Sav1, Tab2, Rheb, Krt1, Ipo7, Jph2,
Rpl23a, Nek7, Ubl3, Btbd1, Golga4, Chchd2, Samm50, Arl6ip5, Atp5pf, Aldh1a1, Eif4g2, Ptp4a2, Ighm, Lamp1, Cops3, Gsk3a, Acyp2, Lmod2, Rpl5, Dusp1, Tcp1, Tle5, Iscu, Rab11b, Coq8a,
Plpp3, Csrp3, Cdc34, Ank, Rplp0, Myl12a, Rpl13a, Rps8, Cdk2ap1, Rnaset2a, Rpl8, Ppp1r3c, P4hb, Snx3, Anp32b, Cebpa, Myoz2, Rmnd5a, Sap30l, Rps27a, Ly6a, Krt5, Ppp2r5a, Mbnl1, Rpl35a,
Itgb5, Klf2, Arpc2, Rplp2, Acacb, Bnip3, Rac1, Spryd7, Psma5, Gm11702, Cd99, Mtch1, Lpl, Mgst1, Psma7, Coq10a, Atp5f1b, Cmya5, Ccl8, Cd36, Rwdd1, Rab2a, Ctbp1, Strn3, LOC100044627,
Igkv6-23, Paip2, Hdgf, Cd74, G0s2, Rack1, 2310061I04Rik, Plekhb1, Riok3, Ryr1, Pde4b, Tmsb4x, Macrod1, Myo18a, Kcmf1, Lpin1, Myh7, Rps10, Cebpb, Wsb2, Rnf10, Egln1, Smarcd3, Cnep1r1, Pcbp1,
Actb, Rpl10a, Cav1, Ubr5, Rpl39, Rnf187, Ndufa6, Ppp3ca, Tacc2, Cacng1, Gyg1, Ttn, Nme2, Fh1, Nfix, Kat2b, Clint1, Npepl1, Retreg1, Ly6c1, Mpc1, C78339, Pdcd5, Eif5, Grina,
Sdhc, Etfdh, Myh4, Atp2a2, Rpl17-ps9, Cfd, Dpf2, H3f5, Ankrd2, Rab5if, Rab6a, Cryab, Rasd2, Ssr3, Map7d1, Rps11, Smpx, Dcn, Stk40, Rpl13, Tpt1, Lgals3, Hoxd8, Npm1, Rpl23,
Uso1, Adipoq, Thap12, Eif1, Oat, Htra1, Psma4, Hspa5, Itm2b, Calm4, Cul3, Mcl1, Nfe2l1, Apod, Pigp, Calm1, Gpx4, Vegfb, Rpl38, Pdk4, Gltp, Tuba1a, Ubxn2a, Ppm1b, Myh1,
Rpl7, Atp6v0c, Mlycd, Rps23, Faf1, Capza2, Prkaca, Sumo2, Psme4, Eef1a2, Ppp2ca, Pptc7, Smyd2, Tnnt3, Trf, Atp5f1a, Rps27rt, Map1lc3a, Itpr1, Gas6, Rps2, LOC630855, Tuba1b, Tmbim6, Oaz1,
Ppp3cb, Pfn2, Igfbp5, Anxa11, Selenop, Krtdap, Popdc3, Usp47, Rps20, Mat2a, Plin4, Wfs1, Tnnt1, Rpl21, Ube2d1, Larp4b, Tmbim1, Eef2, LOC100503055, Hectd1, Ubb-ps, Trdn, Me1, Rpl3, Ca3,
Rbbp7, Rps29, Slain2, Sh3glb1, Hmga1b, Samd4, Idh2, Pla2g12a, Ybx1, Rps24, Gm4076, Ccni, Stt3b, Cfl2, LOC100048552, Cop1, Rps28, Rps18, Fhl1, Tmed2, Acadm, Eif3f, Xbp1, Ndufb9, Rbm3,
Pnrc1, Mgat4b, Psmc3, Gm10335, Dnajb9, Cox5a, Rpl28, Inpp5a, Cops5, Retnla, Saraf, Gm12191, Krt10, Ube2d3, Mdh1, Actn2, Rgcc, Nnt, Atp2a1, Taf10, Morf4l2, Rab12, H3f3a, Srp19, Dvl1,
Adipor1, Ktn1, Nt5dc3, Marchf6, Mknk2, Myl2, Ptma, Rnf130, Tprg1l, Fau, Stard10, Krt77, Prpf19, Scn1b, Fam174a, Ablim1, Rpl19, Phb2, Vdac1, Nsfl1c, Myl3, Gm13363, Rpl34

Down-regulated or lower (227):
Aamp, Acaa2, Acta1, Actc1, Actn3, Aimp2, Aldoa, Amd1, Aqp1, Arl3, Art1, Asb8, Atl2, Atp5f1e, Atp5mc1, Atp5mc3, Atp5mf, Atp5mj, Banf1, Bin1, Bpgm, Bsg, Cacng6, Capn3, Capzb,
Casq1, Ccdc142, Ccng1, Cep20, Chac1, Chchd10, Chchd2l2, Cib2, Ckm, Ckmt2, Coa3, Col1a1, Col1a2, Col3a1, Col6a1, Col6a3, Cox5b, Cox6a2, Cox6b1, Cox7a1, Cox7a2, Cox8b, Cpt1b, Crip1, Cs,
Ctsd, Dbp, Drap1, Eno1, Eno1b, Eno3, Epdr1, Etfa, Etfb, Exosc7, Fasn, Fitm1, Fmc1, Fmod, Fth1, Fxyd1, Gapdh, Ghitm, Cycs, Gm10221, Gm12481, Gm16374, Gm3150, Gm5805, Gmpr,
Got1, Got2, Gpcpd1, Gpd1, Gpd2, Gpi1, Gsn, Gys1, H19, H1f2, Hacd1, Hba-a1, Hbb-b1, Hk2, Hrc, Hsp90ab1, Hspb2, Hspb8, Idh3a, Idh3g, Inpp5j, Isca1, Itgb1bp2, Itm2a, Kcna7,
Kdg4, Laptm4a, Ldha, Lgals1, LOC100045796, Map2k6, Micos10, Mid1ip1, Mlf1, Mlf2, Mpc2, Mpz, Mrpl30, Msrb1, Mtfp1, Myl1, Myl6, Myl9, Mylk2, Mylpf, Myom2, Myoz1, Ndrg2, Ndufa1, Ndufa11,
Ndufa12, Ndufa13, Ndufa3, Ndufa7, Ndufa9, Ndufb10, Ndufb11, Ndufb4, Ndufb5, Ndufb7, Ndufc1, Ndufc2, Ndufs1, Ndufs3, Ndufs7, Ndufs8, Neat1, Nedd8, Nop10, Nr4a1, Nrep, Nudt3, Oaz1-ps, Oaz2, Ogdh,
Pacsin3, Park7, Pdha1, Pfkfb3, Pfkm, Pgam2, Pgm2, Phb1, Phka1, Phkg1, Phlda3, Phpt1, Pkm, Plaat1, Plac9, Plpp7, Polr2i, Polr2l, Prxl2b, Pvalb, Pmp22, Pygm, Rpl37a, Rpl3l, Rps14,
Rps15, Rsrp1, Rtn2, S100a1, Sar1b, Scd1, Sdha, Selenow, Serpinf1, Sh3bgr, Slc16a3, Slc25a11, Slc2a4, Slc37a4, Slc41a3, Smox, Smyd1, Snrpb, Snrpd2, Snrpn, Sparc, Spop, Sqstm1, Srebf1, Suclg1,
Synpo2, Sypl2, Tcap, Tecr, Tfrc, Timm13, Tmem147, Tmem38a, Tnmd, Tpi1, Tpm1, Tpm2, Trim35, Tspan7, Tuba8, Txnip, U2af2, Ube2l3, Ubxn1, Uqcc2, Uqcc3, Uqcr10, Uqcr11, Uqcrfs1, Uqcrh,
Vdac2, Yipf7
